CRCGN017_MCF10A.WT.HP_24H:L23
Homo sapiens, Harmonizome dataset Carcinogenome Chemical Perturbation Carcinogenicity Signatures

sulforaphane 32.62 um perturbation at 24 h in MCF10A.WT.HP (Carcinogenome)

Set type: small molecule perturbation
Association: gene-small molecule perturbation associations by differential expression of gene following small molecule perturbation
Measurement: gene expression by L1000 assay

Increased expression (31):
- TXNRD1 (thioredoxin reductase 1)
- ST3GAL5 (ST3 beta-galactoside alpha-2,3-sialyltransferase 5)
- CASP2 (caspase 2)
- SKIC8 (SKI8 subunit of superkiller complex)
- GCLM (glutamate-cysteine ligase modifier subunit)
- ABCB6 (ATP binding cassette subfamily B member 6 (LAN blood group))
- EPN2 (epsin 2)
- TIMM22 (translocase of inner mitochondrial membrane 22)
- H2BC12 (H2B clustered histone 12)
- RBBP5 (RB binding protein 5, histone lysine methyltransferase complex subunit)
- GLRX (glutaredoxin)
- TBPL1 (TATA-box binding protein like 1)
- PSMD5 (proteasome 26S subunit, non-ATPase 5)
- PTK2 (protein tyrosine kinase 2)
- CHST10 (carbohydrate sulfotransferase 10)
- TRIM16 (tripartite motif containing 16)
- CRIPT (CXXC repeat containing interactor of PDZ3 domain)
- GSR (glutathione-disulfide reductase)
- PAK1IP1 (PAK1 interacting protein 1)
- POLR3F (RNA polymerase III subunit F)
- ADPGK (ADP dependent glucokinase)
- GARRE1 (granule associated Rac and RHOG effector 1)
- PLPPR1 (phospholipid phosphatase related 1)
- SQSTM1 (sequestosome 1)
- UGDH (UDP-glucose 6-dehydrogenase)
- AKR1B1 (aldo-keto reductase family 1 member B)
- RBM48 (RNA binding motif protein 48)
- RRS1 (regulator of ribosome synthesis 1)
- OGFOD1 (2-oxoglutarate and iron dependent oxygenase domain containing 1)
- MRPL46 (mitochondrial ribosomal protein L46)
- AXIN1 (axin 1)

Decreased expression (36):
- HAT1 (histone acetyltransferase 1)
- PCCB (propionyl-CoA carboxylase subunit beta)
- IARS2 (isoleucyl-tRNA synthetase 2, mitochondrial)
- C2CD5 (C2 calcium dependent domain containing 5)
- STXBP2 (syntaxin binding protein 2)
- KRT14 (keratin 14)
- COG4 (component of oligomeric golgi complex 4)
- RPS6KA1 (ribosomal protein S6 kinase A1)
- PAF1 (PAF1 component of Paf1/RNA polymerase II complex)
- CARMIL1 (capping protein regulator and myosin 1 linker 1)
- PAFAH1B3 (platelet activating factor acetylhydrolase 1b catalytic subunit 3)
- CCNL2 (cyclin L2)
- SGK1 (serum/glucocorticoid regulated kinase 1)
- HS2ST1 (heparan sulfate 2-O-sulfotransferase 1)
- IL22RA1 (interleukin 22 receptor subunit alpha 1)
- DDIT4 (DNA damage inducible transcript 4)
- PLK1 (polo like kinase 1)
- MTARC2 (mitochondrial amidoxime reducing component 2)
- BAD (BCL2 associated agonist of cell death)
- EPS8L3 (EPS8 signaling adaptor L3)
- GMPS (guanosine monophosphate synthase)
- DNAJC4 (DnaJ heat shock protein family (Hsp40) member C4)
- TUBA4A (tubulin alpha 4a)
- CDC20 (cell division cycle 20)
- DZIP1 (DAZ interacting zinc finger protein 1)
- AURKB (aurora kinase B)
- GFUS (GDP-L-fucose synthase)
- PLCB3 (phospholipase C beta 3)
- TCIRG1 (T cell immune regulator 1, ATPase H+ transporting V0 subunit a3)
- PLD2 (phospholipase D2)
- MUC6 (mucin 6, oligomeric mucus/gel-forming (gene/pseudogene))
- CXCL6 (C-X-C motif chemokine ligand 6)
- MICALL2 (MICAL like 2)
- TFF2 (trefoil factor 2)
- DEF6 (DEF6 guanine nucleotide exchange factor)
- IMMT (inner membrane mitochondrial protein)
